# Locuses With Increased DNA Methylation In Frontal Lobe Of AD Vs Control GSE72778

Organism: Homo sapiens
Source: Enrichr library HDSigDB Human 2021
Set type: gene signatures collected for Huntington's disease research
Resource: https://www.hdinhd.org/

Genes (1150):
AARS2, ABCA17P, ABCA3, ABCA7, ABCB7, ABCD1, ABHD15, ACAP1, ACOT9, ACSL4, ACTN2, ADAM11, ADAMTS17, ADD3, ADGRG1, ADGRG2, ADGRL4, ADO, ADRA1A, AFF2, AFF3, AGAP1, AGAP2, AGBL4, AGRN,
AIFM1, AIRE, AK1, AKAP11, ALDH1A3, ALDH3A1, ALDH7A1, ALG13, ALPK3, AMER1, AMER2, AMER3, AMMECR1, AMN, AMOT, ANK2, ANKRD11, ANKRD44, ANTKMT, ANTXR2, AP1S2, AP3M2, APBB2, APEX2, APLN,
APOO, APOOL, AR, ARAF, ARHGAP4, ARHGAP45, ARHGAP6, ARHGEF17, ARHGEF3, ARHGEF6, ARHGEF9, ARID5B, ARMCX1, ARMCX2, ARMCX3, ARMCX4, ARMCX5, ARMCX5-GPRASP2, ARMCX6, ARPC1B, ARX, ASAH1, ASPNAT, ATF6B, ATG16L2,
ATG4A, ATP2A3, ATP6AP1, ATP6AP2, ATP7A, ATRX, AVPR1A, B3GNT9, B4GALNT3, BCAP31, BCOR, BCORL1, BEX1, BEX2, BEX3, BEX4, BGN, BIRC8, BMP4, BMP7, BMP8A, BMP8B, BNIP3, BOK, BRCC3,
BRWD3, BTBD19, C1GALT1C1, C1QL1, C2CD4B, C2CD4D, CABCOCO1, CACNA1F, CADM1, CALB1, CAMTA1, CARD14, CARMIL2, CASK, CCDC160, CCDC22, CCDC3, CCK, CCNA1, CCNQ, CCNYL1, CCNYL2, CCNYL3, CCR10, CD164L2,
CD247, CD81, CD99L2, CDC14B, CDC14C, CDC42EP5, CDH1, CDH9, CDK16, CDK18, CDK5R1, CDK6, CDKL2, CDKL5, CDKN1C, CDX4, CELSR3, CENPB, CENPI, CEP104, CERS4, CES4A, CETN2, CFAP251, CFAP47,
CHAT, CHIC1, CHM, CHRDL1, CHST7, CIART, CIDEA, CILP2, CIMIP2C, CITED1, CKB, CLCN4, CLCN5, CLDN15, CLEC2L, CLIC6, CMC4, CMPK1, CMTM5, CMYA5, CNKSR2, CNNM2, CNP, CNRIP1, CNTN1,
COG2, COL18A1, COL4A5, COL4A6, COL9A2, COX7B, CPEB1, CPEB4, CPT1B, CPT1C, CR1, CR1L, CRACDL, CRMP1, CRYGN, CSGALNACT1, CSNK1D, CSTF2, CTIF, CTPS2, CUL4B, CYB5R2, CYP24A1, DACH2, DARS1,
DBNDD2, DBP, DBX1, DCAF12L1, DCAF12L2, DCHS2, DCTN1, DCTN4, DCX, DDR1, DDX3Y, DEF6, DENND10, DENND10P1, DENND1C, DERL3, DES, DFFB, DGKK, DHX40, DIAPH2, DIO3, DISC1, DIXDC1, DKC1,
DLG3, DLL1, DLX6, DLX6-AS1, DMD, DNAAF6, DNAI1, DNAJB5, DNAJC6, DNALI1, DNASE1L1, DOC2B, DOCK11, DOT1L, DPM2, DPYSL5, DSC3, DUOX2, DUSP1, DUSP6, DUSP9, DYNLT3, EBF1, EBF3, EBF4,
EBP, ECE2, ECEL1, ECHDC1, ECHDC3, EDA, EDARADD, EFCAB3, EFNB1, EGFL6, EGR3, EGR4, EIF1AX, EIF1AY, EIF2AK4, EIF3M, ELAVL3, ELF4, ELK1, ELL2, ELMOD1, ELOVL4, EMD, EML3, EMP3,
ENOX2, EOLA1, EOLA2, EPHX3, ERBB3, ERCC6L, ESPN, ESR1, ESX1, EXOC3L4, F8, F8A1, F8A2, F8A3, FA2H, FABP5, FABP5P3, FAM120C, FAM124A, FAM181B, FAM199X, FAM219A, FAM3A, FAM50A, FANCB,
FBLL1, FBXL14, FBXL21P, FBXO21, FBXO39, FEZ1, FGD1, FGF13, FGFR2, FHL1, FHL2, FKBPL, FLNA, FLNB, FMC1, FMC1-LUC7L2, FMR1, FNDC11, FOSB, FOXC2, FOXD3, FOXE3, FOXF1, FOXF2, FOXI2,
FOXK1, FOXK2, FOXL2, FOXO4, FOXP4, FRMD5, FRMPD4, FTSJ1, FTX, FUNDC2, FXYD1, FXYD3, FXYD7, FZD7, G6PD, GAB3, GABRA3, GABRE, GABRQ, GALNT12, GATA3, GATA5, GATA6, GATM, GCNT2,
GDF7, GDI1, GDNF, GDPD2, GEMIN7, GFI1, GFRA1, GLA, GLCCI1, GLRA1, GLUD1, GLUD2, GNG7, GNL3L, GNPNAT1, GPC3, GPC4, GPC5, GPKOW, GPM6B, GPR101, GPR158, GPR173, GPR37, GPR37L1,
GPR50, GPR6, GPR62, GPRASP1, GPRASP2, GRAMD1B, GRIA3, GRIK2, GRIPAP1, GRM1, GRM2, GRM3, GSC, GSPT2, GSX1, GTF2H4, GUCY2D, H2BC18, H3C13, H3C14, H3C15, HAND2, HAS1, HAUS7, HCCS,
HCFC1, HDAC6, HDAC8, HDX, HENMT1, HEPH, HHIP, HLA-DRB1, HLA-DRB3, HLA-DRB4, HLA-DRB5, HLCS, HMGB3, HMGN5, HNF1B, HNRNPF, HNRNPH2, HOATZ, HORMAD2, HOXA2, HOXA3, HOXA4, HOXA5, HOXA6, HOXA7,
HOXB1, HOXB3, HOXB4, HOXB6, HOXB7, HOXB9, HOXC4, HOXC5, HOXC6, HOXD10, HOXD11, HOXD8, HOXD9, HPRT1, HR, HS3ST3B1, HS6ST2, HSD17B1, HSD17B10, HSPA1A, HSPA1L, HTATSF1, HTR2C, HTRA1, HUWE1,
IDH3G, IDS, IER3, IGBP1, IGBP1C, IGF1R, IGSF1, IGSF11, IKBKG, IKZF3, IL13RA1, IL1RAPL1, IL1RAPL2, IL4I1, IL7, INTS6L, IRAK1, IRF6, IRS2, IRS4, IRX1, IRX2, IRX4, ISLR2, ISM1,
ISOC2, ITM2A, ITPR1, ITPRIPL2, JADE3, JPH4, KCNA7, KCNAB3, KCNC3, KCNC4, KCND1, KCNE5, KCNJ12, KCNJ18, KCNN4, KCTD11, KDM3B, KDM5D, KDM6A, KIAA0930, KIF17, KIF1A, KIF21B, KIF4A, KIF4B,
KL, KLC2, KLF14, KLF8, KLHL13, KLHL15, KLHL34, KLHL35, KLHL4, KRT19, KRT77, L1CAM, LAGE3, LAMB3, LAMP2, LANCL3, LAS1L, LBX1, LBX2, LCA5, LDOC1, LEFTY2, LHX6, LIG4, LMNB2,
LMX1A, LMX1B, LONRF3, LOXL2, LPAR5, LPIN1, LRATD1, LRBA, LRCH2, LRIF1, LRP1B, LRP5, LRRC71, LTBP2, LTK, LYSMD1, MAB21L2, MACROD2, MACROH2A2, MAFF, MAGED1, MAGED2, MAGEE1, MAGEE2, MAGEH1,
MAGIX, MAGT1, MAML3, MAMSTR, MAOA, MAOB, MAP1LC3A, MAP3K11, MAP3K15, MAP4K1, MAP7D2, MAP7D3, MAPK15, MARCKS, MARCKSL1, MATN2, MBNL3, MBP, MBTPS2, MCC, MCF2, MCF2L, MCTS1, MECP2, MED12,
MED14, MEDAG, MEIOC, MEOX2, METTL16, MEX3D, MGA, MGAT3, MGMT, MICA, MICB, MID1, MID1IP1, MID2, MIR106A, MIR1247, MIR193A, MIR196A1, MIR718, MLXIPL, MMGT1, MMP15, MOCS1, MORC4, MORF4L2,
MOSMO, MOSPD1, MOSPD2, MPDU1, MPL, MPP1, MPP2, MRTFB, MSC, MSL3, MSN, MSX2, MTA2, MTA3, MTCL2, MTCP1, MTM1, MTMR1, MTMR11, MTMR7, MTURN, MYADML2, MYO10, MYO1D, MYO1F,
MYO1G, NAA10, NACAD, NAP1L2, NAV1, NDE1, NDP, NDUFA1, NDUFB11, NECTIN1, NEFM, NEUROD2, NEUROG2, NEXMIF, NFASC, NFIC, NFIX, NHLH2, NHS, NHSL2, NHSL3, NKAP, NKRF, NKX2-2, NKX2-4,
NLGN3, NLGN4X, NLGN4Y, NOL4L, NONO, NOTCH1, NOTCH4, NPM2, NR0B1, NR5A1, NRBF2, NRIP2, NRIP3, NRK, NRTN, NSD1, NSDHL, NTSR1, NUB1, NUDT10, NUDT11, NUP62CL, NXPH2, NXPH4, NXT2,
NYAP1, OCRL, OGT, OLIG2, OPHN1, OSBPL5, OSR2, OTUD5, PABIR2, PABIR3, PABPC1L2B, PABPC5, PADI2, PAK3, PANK4, PAPLN, PAQR6, PAQR9, PAX3, PAX6, PAX9, PBDC1, PBX1, PCDH17, PCDH19,
PCDH8, PCDHB1, PCSK1N, PCYT1B, PDE4C, PDE4D, PDE8A, PDHA1, PDK3, PDLIM2, PDZD11, PDZD4, PENK, PER3, PFN3, PGK1, PGRMC1, PHACTR1, PHAX, PHF6, PHF8, PHKA1, PHKA2, PHYHIPL, PIEZO2,
PIGA, PIM2, PIN4, PIR, PITPNC1, PITX1, PJA1, PLCB2, PLEC, PLEKHB1, PLEKHO2, PLLP, PLP2, PLPP4, PLXNA3, PLXNB3, PLXNC1, PNCK, PNMA3, PNMA8B, POLA1, POMGNT2, PORCN, POU3F1, POU3F2,
POU3F3, POU3F4, PPP1CC, PPP1R14A, PPP1R3F, PPP2R1A, PPT2, PQBP1, PRAF2, PRDM13, PRDM14, PRDM16, PRDM6, PRDM8, PRDX4, PRICKLE3, PRKCZ, PRKX, PRKY, PRLHR, PRND, PROM1, PRPH, PRPS1, PRPS2,
PRR7, PRRG1, PRRT1, PRRT3, PSMD10, PTCHD1, PTGDS, PTPDC1, PTPRF, PTPRN2, PWWP3A, PXK, QRFPR, RAB1B, RAB1C, RAB33A, RAB39B, RAB9B, RADX, RAI2, RAP2C, RASA3, RASGEF1C, RAVER1, RBBP7,
RBM10, RBM3, RBM41, RBMX, RBMX2, RDH10, REC8, RENBP, REPS2, RERE, RFESD, RGN, RGS14, RGS22, RGS9BP, RHOB, RHOBTB3, RHOD, RHPN2, RHPN2P1, RIBC1, RIBC2, RIC3, RIN3, RLIM,
RNF112, RNF113A, RNF128, RNF207, RNF208, RNF32, RNPC3, RNPS1, RP2, RPGR, RPL36A, RPL39, RPP25, RPS4X, RPS6KA3, RPS6KA6, RPS6KL1, RRAGB, RSPH9, RTL4, RTL5, RTL8A, RTL8B, RTL8C, RTL9,
RTN1, RTN4RL1, RTP1, RUNX3, S100B, SALL3, SAMD11, SAT1, SCML2, SCN2B, SCNM1, SCUBE1, SDCBP2, SDHD, SEMA4B, SERP2, SERPINB9, SH3BGRL, SH3KBP1, SHB, SHC4, SHE, SHISA2, SHISA6, SHLD2,
SHOX2, SHROOM2, SHROOM4, SIGLEC15, SIM1, SIX3, SIX6, SKAP1, SKI, SLC10A3, SLC12A8, SLC16A1, SLC16A2, SLC17A7, SLC18A3, SLC22A23, SLC25A10, SLC25A14, SLC25A43, SLC25A5, SLC25A53, SLC35A2, SLC38A4, SLC38A5, SLC43A1,
SLC44A2, SLC6A1, SLC6A4, SLC6A6, SLC6A8, SLC7A10, SLC7A3, SLC7A5, SLC8A2, SLC9A3, SLC9A6, SLC9A7, SLITRK1, SLITRK2, SLITRK4, SMAD2, SMARCA1, SMC1A, SMC1B, SMIM10, SMIM10L2A, SMIM10L2B, SMS, SMURF1, SNED1,
SNORD61, SNX12, SNX21, SNX25, SNX31, SOD3, SOWAHA, SOWAHD, SOX1, SOX10, SOX18, SOX2, SOX2-OT, SOX3, SP5, SP6, SP8, SPACA5, SPACA5B, SPATA18, SPEG, SPG11, SPI1, SPIN4, SPOCK3,
SRPK3, SRPX, SSR4, SSTR1, ST18, ST7, STAG2, STARD8, STEEP1, STK26, STK32C, STMN4, STXBP5L, SULT4A1, SUV39H1, SYN1, SYNE3, SYNGAP1, SYP, SYT11, SYT15, SYT15B, SYT16, SYTL1, SYTL4,
TAB3, TAF1, TAF1L, TAF4, TAF9B, TAFA1, TAPBP, TBC1D1, TBC1D25, TBC1D8B, TBCD, TBL1X, TBL1Y, TBX15, TBX22, TBX3, TBX4, TCEA2, TCEAL1, TCEAL3, TCEAL5, TCEAL7, TCEAL8, TCEAL9, TCEANC,
TEKTL1, TEX26, TF, TFAP2A, TFAP2B, TFDP1, TFDP3, TFE3, TGFBR2, THAP3, THBD, THBS1, THBS2, THOC2, TIMM13, TIMM17B, TIMM8A, TIMM8B, TIMP1, TLE1, TLX2, TMEFF2, TMEM164, TMEM171, TMEM185A,
TMEM229A, TMEM255A, TMEM35A, TMEM45B, TMEM47, TMLHE, TMSB15A, TMSB4X, TNFAIP2, TNFRSF10A, TNFRSF10B, TNFRSF10C, TNFRSF10D, TNK1, TNS3, TNXA, TNXB, TOR4A, TOX3, TP53I13, TP73, TPBG, TRAF3IP2, TRIL, TRIM15,
TRIM2, TRIM31, TRIM67, TRIM71, TRIM72, TRIM9, TRMT2B, TRO, TRPC4, TRPC5, TRPS1, TSC22D3, TSPAN10, TSPAN14, TSPAN6, TSPAN7, TSPYL2, TSR2, TTBK1, TTC12, TTC22, TTYH1, TTYH2, TXLNG, UBA1,
UBE2A, UBL4A, UBQLN2, UHRF1, ULK2, UNC79, UPF3B, UPP1, UPRT, UQCRC1, USP11, USP27X, USP42, USP51, USP9X, UTP14A, UTP14C, UTY, UXT, VARS2, VAV2, VAX1, VBP1, VMA21, VSIG10L,
VWA1, VWA8, VWC2, WDR13, WDR44, WDR45, WHRN, WNK3, WNK4, XIAP, XK, XKRX, YIPF6, ZBTB22, ZBTB33, ZBTB38, ZBTB45, ZBTB46, ZC3H12D, ZC4H2, ZCCHC12, ZCCHC14, ZCCHC18, ZDHHC15, ZDHHC9,
ZFPM1, ZIC3, ZIC4, ZIC5, ZIK1, ZMAT1, ZMIZ1, ZMYM3, ZNF182, ZNF185, ZNF205, ZNF275, ZNF280C, ZNF385A, ZNF449, ZNF503, ZNF518B, ZNF605, ZNF608, ZNF711, ZNF790, ZSCAN18, ZXDA, ZXDB, ZYG11A

Study: GSE72778
